Organism: Homo sapiens
Source: Enrichr library LINCS L1000 Chem Pert
Set type: genes differentially expressed after treatment with a drug or compound
Resource: https://clue.io/

Up-regulated or higher (42):
PKLR, CRY2, BTF3P11, GRID2, NQO2, PDHX, BIRC5, ADH5, HOMER2, ATG13, RREB1, RFC5, SOX11, AP1S1, HNRNPH3, CDH3, APOE, CYP3A43, CEP72, CHRDL1, REEP4, ATF1, WSB2, BLCAP, MAPKBP1,
CRTC3, BAHCC1, C2CD5, OR2B2, TCF12, EP400, ASRGL1, RPA1, FRMPD4, MSX1, NPEPL1, GNB5, KIF18B, NALF2, CA14, PTK2B, WNT7A

Down-regulated or lower (37):
ABCC6, ABCC8, ACAA2, ACVR1, ADAM17, AGRN, ARHGAP35, ARSD, ASMT, ATXN7L1, B4GALT7, CAPNS1, CAPRIN1, CASP10, CCNC, CD164, CDC14B, CHD8, CLEC16A, COPZ1, DCAF11, DENR, DFFB, ERAL1, FOXG1,
GPR161, GRN, H1-1, HFE, IFT81, INHBE, IQGAP1, MAPKAPK2, NPR2, POP4, PRPF18, ULK2

Set: CPD002 PC3 24H-troglitazone-10.0
